Azauridine
Homo sapiens, Enrichr library LINCS L1000 Chem Pert Consensus Sigs

Set type: genes differentially expressed after treatment with a drug or compound
Resource: https://maayanlab.cloud/sigcom-lincs/#/Download

Up-regulated or higher (248):
ABCA8 ABHD14A ACSL5 ADAMDEC1 ADGRG6 ADH1B ADH1C AGA AGTR1 ALDH1A1 ALG6 ANPEP ANXA10 AP1S2 AP3S1 AR ARHGDIB ARL6IP5 ASPN ATRAID AZGP1 BAG2 BBOF1 BCHE BMI1
CASP7 CAV1 CCDC86 CCL19 CCL20 CD59 CD9 CIB1 CLEC3B COL15A1 COL3A1 COL6A2 COLEC12 COMMD3 COMT COPS7A COX7A2 CP CRIP1 CSF2RB CTSK CXCL14 CYB5A CYP26B1 CYTL1
DAD1 DDB2 DENND2D DES DIMT1 DIPK1A DKK1 DNASE1L1 DPT DUSP11 EGLN3 ELK3 EMCN EMP1 ENO3 ENPP1 ENPP4 ERBB2 FABP4 FAM3C FASTKD5 FBLN1 FCGBP FCGRT FIS1
FKBP11 FKBP1B FRZB FUCA1 FUT8 FXYD3 GAS1 GAS2 GCHFR GGH GIMAP4 GNAI1 GNG10 GNG11 GOLGA8H GOLM1 GPM6B GPX1 GSTA4 HERC5 HMGB3 HPGD HSD17B2 IARS2 ID1
ID3 IFI27 IFI35 IFI44 IFI44L IFI6 IFIT1 IFIT2 IFITM1 IFITM2 IFITM3 IGF2BP3 IGFBP4 IKZF1 IQGAP2 ISCA1 ISCU ISG15 ITPRID2 JCHAIN KCNJ2 KDELR3 KLHL41 KRT13 KRT19
KRT5 LAMC1 LPAR1 LY96 LYPLA1 MAGED1 MAOA MAP4K4 MAPK6 MB MEF2C MEOX2 MFAP4 MFAP5 MGP MLPH MMRN1 MRPS16 MSRB2 MTERF3 MX1 MXRA5 MYBPC1 MYOT NDUFA1
NDUFAF3 NES NIPSNAP2 NKG7 NSL1 OAS1 OAS2 OASL OAZ2 OLFML2A P2RY14 P4HA1 P4HTM PARP12 PBX1 PDGFD PDIA3 PDIA4 PDLIM1 PDLIM3 PFN2 PHYH PIP PKIA PLAAT4
PLAC8 PLPP1 PLVAP POLD4 POSTN PPIC PPM1A PPP1R3C PRDX4 PROM1 PRSS23 PSCA PSMD10 PTER PTPRM PXMP2 PYCARD QDPR RAB38 RABAC1 RAMP1 RCAN2 REEP1 RGCC RGS5
RNASE1 RNASET2 RNF139 RPP38 SCGB1D2 SCGB2A1 SCGB2A2 SELENOW SEMA6A SERPINB9 SERPINF1 SETBP1 SFN SGCB SH3BGRL SLAMF7 SNCA SPARCL1 SPATS2L SPG11 SPINK1 SPRY1 SRPX SSR4 STEAP1
STMN2 STOM TAF10 TAPBP TBC1D9 TCF4 TCTA TENT5C TMED9 TMEM106B TMEM14B TMEM47 TMSB15A TNFAIP6 TNNC1 TNNI2 TSPAN1 TXNIP UAP1 VAPA VPS72 ZFAND6 ZNF586

Down-regulated or lower (246):
ABCC5 ACOT7 ACTN1 ACVR1 AHSP ALDH4A1 ANK2 ANKRD11 ANKRD6 AOC1 ARHGEF4 ASCL1 ASS1 ATAD2 ATF3 ATG3 ATP6V1D AUTS2 AZU1 BBOX1 BCR BEX1 BRD7 C2CD2 C2CD2L
C5AR1 CA2 CALB1 CANX CBX4 CCNB2 CD55 CDH2 CEMIP CERS6 CHGB CLTC COG7 COL10A1 COL16A1 COTL1 CST1 CSTA CTPS1 CTSG CXCL12 CYBB CYP46A1 DACT1 DDX10
DDX21 DLD DLK1 DNAJA3 DNAJC6 DNM1L DNTT DPEP1 DSE DSP EEIG1 EGR1 EGR2 EIF2S3 EIF3A EIF5A ELANE EMP2 ENC1 EPCAM EPN2 EPPK1 ESPL1 FBN2 FCN1
FERMT2 FGFR3 FILIP1L FN1 FOSB FOXL2 FZD2 FZD5 G0S2 GAB2 GADD45B GATA6 GGA3 GOLT1B GPRC5B GREB1 GREM1 GTF2IRD1 HBEGF HEPH HMG20B HMOX1 HPCAL1 HS3ST3A1 HSPA6
HSPA8 HSPH1 ID4 IFRD1 IGFBP5 INAVA INSR IPO13 IPO7 JUND KCTD5 KIF1B KIF5C KRT18 LAMP5 LCN2 LCP1 LDHB LMO3 LONP1 LRP8 LRPPRC LSG1 LTBP2 MAGEA12
MAGEA3 MAGEA6 MAP7 MAPK14 MAPKAPK5 MAST3 MAT2A MCOLN1 MFSD12 MGRN1 MKI67 MLXIP MMP8 MNDA MPHOSPH8 MRC2 MT1F MT1X MYB MYH10 NDRG1 NEBL NHERF1 NMD3 NPIPB3
NR2F1 NR3C1 NREP NUP85 OLFM4 OSBPL2 OXTR P3H2 PAK1 PALB2 PALM PCDH9 PDZD2 PFKFB3 PFKP PGGHG PHLDA1 PHLDA2 PLCB1 PLK1 PNN PPP1R13B PRKCA PROSER1 PSEN1
PTPRE RAB25 RAB40B RBP4 RCOR1 RNASE2 RNASE6 RREB1 RRS1 RSL1D1 RUBCNL S100A12 S100A8 S100A9 SATB2 SCD SDC4 SERPINA1 SERPINB2 SERPINB8 SFRP4 SHB SHMT2 SINHCAF SIRPA
SLC12A2 SLC1A4 SLC24A3 SLC38A1 SLC4A1 SLC4A3 SLC7A1 SORL1 SPHK1 STAR STK24 STK38L STUB1 SUCLA2 SULF1 SUPT3H TACSTD2 TBL1XR1 TCF21 TCF7 TENM4 TEX10 TFAP2C TFRC TGM2
THBS1 TIMM9 TKT TLE4 TNFRSF11B TPD52L1 TRPS1 TUBB6 TUFT1 TXNL4B UBE3C UCHL3 UTP14A VCAN VDR WNT5A XYLT1 ZDHHC17 ZNF652 ZNF721 ZW10
